Organism: Homo sapiens
Source: Enrichr library LINCS L1000 Chem Pert Consensus Sigs
Set type: genes differentially expressed after treatment with a drug or compound
Resource: https://maayanlab.cloud/sigcom-lincs/#/Download

Up-regulated or higher (244):
CRTAC1, GSTA4, SLPI, FERMT1, NDNF, AKR1C1, C4BPA, HP, CAST, FBXW12, C1QB, GALNT10, IGFBP1, IFT27, DAAM1, PLEKHA5, TMEM35A, PPP3CA, ALOX5, DDX3Y, BABAM2, CDK5RAP3, YPEL5, COL7A1, SLC38A6,
CP, ZC3H4, CLIC4, AEBP1, ADAP2, OXA1L, CTSH, EZR, AK1, CYBB, PAEP, AKR1B10, CSRP1, SERPINA1, PDZD2, ZFPM2, ALDH3A1, TRIOBP, GPX3, SESN1, TSPAN4, TCF20, DAPK1, MS4A4A, DRC9,
CD14, PAN2, COL21A1, DST, ANOS1, TMEM14A, SYNE1, TBL1X, SDC1, WNT5A, IFI16, VWF, PERP, ZNF721, OSBPL3, CACNA2D2, EPHB2, PRTN3, CAV1, LPCAT1, SPRR2B, ABCC1, LYPD1, SLC39A8, GSAP,
TNFAIP2, ABCC3, ALDH4A1, CPS1, PTCH1, KRT6A, PLA2G2A, HAMP, SLC7A7, LTBP1, EFNA5, CYP39A1, CYP4B1, CRNN, ACKR3, ZBTB38, BRINP3, AKR1C3, CSGALNACT1, ANG, RALGDS, UPK1A, ARB2A, REEP1, AHNAK2,
NMRK1, FGFR3, STUB1, USP9Y, KLF5, ABCG1, PDIA3, CLGN, IFNAR2, GPR87, ZNF274, CLEC2B, RBKS, HMGN5, SRPK1, TARDBP, EPHX1, SERPINB1, PPP2R2B, ANXA6, TMEM176B, PPL, S100A2, GLO1, GANAB,
UST, CX3CR1, AQP3, TFPI, ABCG2, HSD17B6, BTN3A3, GBP2, TMEM255A, TMEM260, C1QA, EIF1AY, NBPF10, AHNAK, MAOA, C5AR1, BASP1, TMEM45A, BTN3A2, AXL, CTBP1, CACNA2D3, FCGBP, TLR4, SHB,
STK38, HLTF, U2AF1, GPX2, VNN1, TMT1A, ZNF160, TLR5, C2, BCHE, BNC2, KDM5D, ASXL2, RBM34, COLEC12, APOL1, SPATA20, LTA4H, BPHL, AQP1, LAPTM4A, MCTP1, NEBL, PIR, ALPK1,
ZFC3H1, KLF2, NEDD4L, OARD1, RXRA, NRCAM, SMARCA2, SCGB1A1, PPP2R5E, HAUS2, PSCA, SULT1C2, LRRC17, NDRG1, PDE4D, SLC16A4, MSR1, KRT13, LIMCH1, ABCB6, RIMS3, TRIM29, VSIG4, PPT1, KRT6B,
TBC1D31, SRR, C1R, DYNC1LI2, UNC13B, MSLN, HMOX1, SPOCK2, STEAP3, TUG1, MN1, RNF167, APOC1, TUBA4A, CFI, FHOD3, KLHDC2, CDH1, DPYSL3, DKK3, NQO2, NUCKS1, ZMYND8, C3AR1, RNASET2,
CEP70, E2F2, GPM6A, LONP2, PALM, IDH1, ORM1, PDE10A, FRZB, AKR1C2, DIPK1A, AOPEP, ENAH, MYH10, SRD5A1, TKTL1, HNRNPH1, BBX, DUSP22

Down-regulated or lower (247):
DKK1, NES, RASGRP3, SMC1A, FASN, IMP3, AMOTL2, UBQLN2, APOD, RNF6, TFRC, SUV39H1, CYP27B1, PLIN2, CLC, TPBG, UQCR11, MYBPC1, ACLY, ATP13A3, TEX30, CHORDC1, DLC1, EGR2, KLK6,
EFR3A, CCR7, TMEM70, MMP2, ATG3, PLCB1, COL15A1, AVEN, S100A8, MRPS16, SLIT3, HBB, SEZ6L2, NPY1R, IGFBP2, PTGER3, ALAS2, TIMM9, ZNF22, FOSL1, YES1, ATF3, CAPG, FNTA, ADIPOQ,
INTS13, MYB, EMP1, CHEK1, LDHB, PITPNC1, TPM1, HHEX, OLFML3, TFF3, ADGRL2, MMP9, IGFBP5, TRAPPC2L, LGALS1, YWHAH, ESPL1, YME1L1, COL4A2, FABP5, FA2H, MARCKSL1, ARMCX2, C1QBP, UXT,
PPP1R16B, BIK, MS4A3, MRPS35, TIMM8B, RRS1, SC5D, HACD1, MT1G, BID, RBP1, SMYD2, G3BP1, STX3, TMED3, ELOVL2, RAB33A, COTL1, PFDN4, GLUD2, LAMP5, MED28, GPNMB, ANPEP, LTF,
CXCL12, GCG, IDI1, CYBRD1, ZNF593, COX17, ENPP2, MYO1D, CKS2, GPX7, CASP3, NFKBIB, ZNF586, MMP1, CA2, RPS27L, UQCRQ, GAS1, ETNK1, GOLT1B, SIAH2, UGCG, COX7B, GEM, CEMIP,
COQ8A, PLCXD1, ANXA3, HOXB6, TFF1, NLE1, MME, DUSP5, FPGS, PLIN3, NOP16, BEX1, S100A6, GNAS, GTF3A, SMAD7, NCAPD3, INSIG1, PGAM1, CLPX, ALDH1A3, TMEM158, SST, CKM, DEFA4,
CILP, PLCL1, GSTO1, HOXB2, GAB2, SPRY2, ACTA1, ST14, EGR3, ELK3, CXCL8, LYZ, PRSS8, PHLDA1, POSTN, RELB, SPRED2, BCL2A1, DPH2, DEPTOR, PROM1, TCL1A, LPAR1, CD200, RTN2,
RGS4, B3GNT2, SF3A2, OAT, VPS72, MAPK1, POLR1D, RCAN1, AACS, PPBP, SLC19A2, IPO13, FGFR1, LAT2, SCG5, TENT4A, ESR1, RSL24D1, SH3GLB1, MYC, ENOPH1, CCL5, NME1, THBS2, SINHCAF,
CD8A, LIMA1, COL9A3, NIT1, PLS1, BEX4, BCAT1, CA4, SPRY4, FABP7, CMC2, NLRP2, FLNB, ITGAV, BCL7A, NKRF, CKS1B, NDUFAB1, DDX21, CDC34, CD36, UCK2, SERPINF1, PDZK1, NOP10,
IER3, ITGAE, EDN3, ACVR1, IRF4, PFDN2, NFKB1, HBD, PPIF, SNRPG, ARMCX1, ARF3, GREM1, CRYAB, RAPGEF5, HOXC6, RGS2, CNN3, HERPUD1, RAP1GAP2, HSPB7, STC2

Set: MC-1293
